Set: Ursodeoxycholyltaurine
Species: Homo sapiens
Database: Enrichr library LINCS L1000 Chem Pert Consensus Sigs
Set type: genes differentially expressed after treatment with a drug or compound
Resource: https://maayanlab.cloud/sigcom-lincs/#/Download

Up-regulated or higher (244):
ABCA1, ACOX2, ACSS3, ACTA2, ADA2, ADD2, ADIPOQ, ADIRF, AGPAT1, AHCY, AHNAK2, AK4, AKAP1, AKIRIN1, ALCAM, ANGPT1, ANPEP, ANXA1, AOC3, AOX1, AREG, ARHGAP32, ARHGEF40, ARPP19, ASPH,
ATIC, ATP1A2, AZGP1, B4GALT5, BCL3, BHLHE41, BOP1, BPI, CAMP, CARMIL1, CASP2, CAV1, CAVIN1, CCNF, CD14, CD163, CD36, CD59, CDCA4, CEACAM8, CEMIP, CENPE, CFI, CHAC1, CIDEC,
CLC, CLIC5, COL6A3, COQ8A, CRYAB, CSRP1, CSTA, CTSG, CX3CR1, CXCL12, CYBB, CYC1, CYCS, DDX21, DEFA4, DHCR7, DHTKD1, DIRAS3, DKK1, DLC1, DNAAF5, DOK5, EBP, EFNB2, EIF5A,
ELK3, ENPP4, ERAP1, EREG, ESR1, FABP4, FABP7, FAM171A1, FAM234B, FAR2, FBLN5, FDPS, FHL1, FKBP1B, FMO2, FPR1, G0S2, GABRP, GAP43, GATA2, GGH, GLDC, GPER1, GPI, GPM6A,
GPM6B, GPX3, GREB1, GTF3A, HACD1, HEBP2, HEY2, HLA-DQA1, HMBS, HMGA1, ID1, ID4, IFRD2, ILK, IMPDH2, KPNA6, KRT19, KRT5, KRT81, KYNU, LMCD1, LPL, LRRN3, LTF, LYVE1,
MAMLD1, MAOB, MAPK13, MCF2L, MCTP1, METRN, MFAP3L, MGLL, MMP8, MPO, MSRA, MSX1, MT1E, MT1F, MT1G, MT1H, MT1HL1, MT1M, MT1X, NEBL, NELFE, NES, NME1, NR2F6, NRCAM,
NRIP3, OPHN1, OXA1L, OXTR, PADI2, PAPSS1, PBX1, PCDH9, PCK1, PCOLCE2, PDE4B, PDE8B, PDGFRA, PDIA6, PFAS, PFKFB3, PHACTR4, PIGV, PJA2, PKIA, PLAT, PLEKHB1, PLIN1, PLIN3, PMEPA1,
PNMA2, PODXL, POSTN, PRG2, PRKDC, PROM1, PTX3, PUF60, QDPR, RAB27A, RBMS1, RBP4, RGS4, RNASE2, RNASE3, RPIA, RUBCNL, S100A12, S100A7, S100A8, S100A9, S100B, SCGB1D2, SCGB2A1, SCGB2A2,
SDC1, SERPINA3, SLA, SLC16A2, SLC22A4, SLC39A4, SLC47A1, SLC5A6, SLC7A1, SOCS6, SORBS1, SPARCL1, SRC, SSX2IP, ST6GALNAC2, STAT3, STC1, STEAP3, STOM, STT3A, TACC1, TF, THBS1, TIMM22, TIMP4,
TMEM158, TMEM185B, TMEM45A, TNC, TPM4, TRIM44, TRPS1, TSPAN7, UAP1, UBE2E3, VCL, VNN1, VTCN1, WDR43, ZFP36L2, ZIC1, ZNF134, ZNF395, ZNF586

Down-regulated or lower (248):
ABCC4, ABCC5, ABHD4, ADD3, AGR2, AHCYL2, AIM2, ALG13, AMACR, AMDHD2, ANKZF1, ANXA4, APOBEC3G, ARG2, ARHGEF3, ARID4B, ASF1A, ATP10D, ATP6V1D, BCL6, BEX3, BMP2, BMP4, BPIFA1, BSG,
BST2, BUD31, C1QTNF3, CCL19, CCL5, CD27, CD40, CD55, CD99, CDC34, CENPU, CHKA, CITED2, CLDN1, CLDN4, CLDND1, CLEC11A, COL4A5, COL5A2, CRYM, CST1, CSTB, CTSH, CTSV, CXCL1,
CXCL13, CXCL14, CYP1A1, DAPK1, DHRS7, DOCK9, DPP4, DUSP1, DUSP10, ETNK1, FBLN1, FGD6, FGFR2, FGFR3, FRMD4B, GADD45G, GALNT7, GCH1, GCNT3, GDF15, GEM, GNAI1, GOLGA8A, GOLM1, GPNMB,
GPRC5C, GPX2, GSDMB, GSN, GSTP1, GULP1, GZMA, GZMK, HAPLN1, HES1, HLA-DMB, HLA-DPA1, HOPX, HOXB6, HOXC10, HOXC6, HSPA4L, HSPA8, HSPB8, HTATIP2, IDH1, IFRD1, IGFBP2, IKBKE, IL18,
IL32, ISCU, ITGB7, ITM2C, ITPR1, JCHAIN, KLF4, KLK11, KLK2, KLK3, KRT18, KRT20, LAMA3, LAMA5, LEF1, LGALS2, LIMA1, LIMCH1, LIMS1, LIPG, MAF, MAFB, MAGED1, MAL, MALL,
MAOA, MAPK8IP3, MDK, MFAP4, MGP, MGST2, MMP12, MMP13, MMP14, MMP7, MRPS2, MTUS1, MUC5B, MYO1D, MYO6, NAGK, NBEAL2, NCALD, NEU1, NPC2, NPTX2, NRGN, NUAK1, NUPR1, NUSAP1,
NXN, PACSIN2, PAEP, PAK1, PAX5, PBXIP1, PCLAF, PDCD6, PDE10A, PFKL, PHTF2, PIEZO2, PLA1A, PLAAT4, PLD1, PLK2, PLS1, PLS3, POU2AF1, PPP1R15A, PRKCH, PSAP, PTPN13, PTPRCAP, QPCT,
RAB29, RAB9A, RAC2, RBM34, RBM47, RDH11, REG1A, RHCG, RIT1, RNF128, RPAP3, RPL36AL, RUNX3, SAXO6, SCEL, SCML1, SCNN1A, SCP2, SERINC5, SERPINE2, SFTPA2, SFTPB, SFTPC, SGK1, SIRT3,
SIX1, SKP2, SLAMF1, SLC38A6, SLC3A1, SLC7A8, SLPI, SMCO4, SMPDL3A, SNAP23, SNAP25, SOBP, SOCS1, SPINK1, SPON2, SPRR1A, SPRR2B, SPRR3, SRRM2, STX3, SULT1C2, TACC2, TBC1D2, TBC1D31, TBC1D8,
TBL1X, TCEAL9, TES, TFF3, TGFBR2, TIMM9, TJP2, TMEM255A, TMEM259, TMEM87A, TMPRSS2, TOB1, TOX3, TRIB3, TSPAN12, TSPAN8, UPF3B, VAMP7, VAMP8, VDR, WASL, ZDHHC11, ZNF277
